Organism: Homo sapiens
Source: Harmonizome dataset CMAP Signatures of Differentially Expressed Genes for Small Molecules
Set type: small molecule perturbation
Association: gene-small molecule associations by differential expression of gene following small molecule perturbation
Measurement: gene expression by microarray

Increased expression (97):
- ACADS (acyl-CoA dehydrogenase short chain)
- ACKR5 (atypical chemokine receptor 5)
- ALOXE3 (arachidonate epidermal lipoxygenase 3)
- ARMCX4 (armadillo repeat containing X-linked 4)
- ATN1 (atrophin 1)
- AZGP1 (alpha-2-glycoprotein 1, zinc-binding)
- BTNL3 (butyrophilin like 3)
- CALCR (calcitonin receptor)
- CBLIF (cobalamin binding intrinsic factor)
- CEACAM7 (CEA cell adhesion molecule 7)
- CEMP1 (cementum protein 1)
- CFAP410 (cilia and flagella associated protein 410)
- CHI3L2 (chitinase 3 like 2)
- CLEC4E (C-type lectin domain family 4 member E)
- CNTLN (centlein)
- COQ8B (coenzyme Q8B)
- CTNS (cystinosin, lysosomal cystine transporter)
- CYP3A5 (cytochrome P450 family 3 subfamily A member 5)
- DTNA (dystrobrevin alpha)
- ECE1 (endothelin converting enzyme 1)
- EDNRA (endothelin receptor type A)
- EMID1 (EMI domain containing 1)
- ENPP1 (ectonucleotide pyrophosphatase/phosphodiesterase 1)
- FAXDC2 (fatty acid hydroxylase domain containing 2)
- FBXL7 (F-box and leucine rich repeat protein 7)
- FOXG1 (forkhead box G1)
- FUT6 (fucosyltransferase 6)
- FXYD2 (FXYD domain containing ion transport regulator 2)
- GABARAPL1 (GABA type A receptor associated protein like 1)
- GABBR1 (gamma-aminobutyric acid type B receptor subunit 1)
- GP5 (glycoprotein V platelet)
- GPM6B (glycoprotein M6B)
- GUCY1A2 (guanylate cyclase 1 soluble subunit alpha 2)
- HERC3 (HECT and RLD domain containing E3 ubiquitin protein ligase 3)
- HFE (homeostatic iron regulator)
- ICOSLG (inducible T cell costimulator ligand)
- ID4 (inhibitor of DNA binding 4)
- IFI44 (interferon induced protein 44)
- IGLJ3 (immunoglobulin lambda joining 3)
- ING4 (inhibitor of growth family member 4)
- KCNAB1 (potassium voltage-gated channel subfamily A regulatory beta subunit 1)
- KCNJ5 (potassium inwardly rectifying channel subfamily J member 5)
- KCNN1 (potassium calcium-activated channel subfamily N member 1)
- KCTD12 (potassium channel tetramerization domain containing 12)
- LRRFIP1 (LRR binding FLII interacting protein 1)
- LTB4R (leukotriene B4 receptor)
- LYZL6 (lysozyme like 6)
- MGAT3 (beta-1,4-mannosyl-glycoprotein 4-beta-N-acetylglucosaminyltransferase)
- MIER2 (MIER family member 2)
- MR1 (major histocompatibility complex, class I-related)
- MUC5B (mucin 5B, oligomeric mucus/gel-forming)
- MVB12B (multivesicular body subunit 12B)
- MXD4 (MAX dimerization protein 4)
- MYO15B (myosin XVB)
- NKX2-8 (NK2 homeobox 8)
- NPAS2 (neuronal PAS domain protein 2)
- NPHP1 (nephrocystin 1)
- NR2F1 (nuclear receptor subfamily 2 group F member 1)
- NR6A1 (nuclear receptor subfamily 6 group A member 1)
- PAK4 (p21 (RAC1) activated kinase 4)
- PCDHA5 (protocadherin alpha 5)
- PCDHGA3 (protocadherin gamma subfamily A, 3)
- PFKFB2 (6-phosphofructo-2-kinase/fructose-2,6-biphosphatase 2)
- PIK3CD (phosphatidylinositol-4,5-bisphosphate 3-kinase catalytic subunit delta)
- PIK3IP1 (phosphoinositide-3-kinase interacting protein 1)
- PKNOX1 (PBX/knotted 1 homeobox 1)
- PLCB1 (phospholipase C beta 1)
- POU3F4 (POU class 3 homeobox 4)
- PRKCI (protein kinase C iota)
- PRSS53 (serine protease 53)
- PTHLH (parathyroid hormone like hormone)
- RANBP3 (RAN binding protein 3)
- RGS4 (regulator of G protein signaling 4)
- RIOK3 (RIO kinase 3)
- RMND5A (required for meiotic nuclear division 5 homolog A)
- RPL10 (ribosomal protein L10)
- SCAND2P (SCAN domain containing 2 pseudogene)
- SCAPER (S-phase cyclin A associated protein in the ER)
- SERPINI2 (serpin family I member 2)
- SHOX2 (SHOX homeobox 2)
- SLC30A3 (solute carrier family 30 member 3)
- SPART (spartin)
- SPIB (Spi-B transcription factor)
- SYCE1L (synaptonemal complex central element protein 1 like)
- TAGLN3 (transgelin 3)
- TBX3 (T-box transcription factor 3)
- TCF25 (TCF25 ribosome quality control complex subunit)
- TDRD12 (tudor domain containing 12)
- THRB (thyroid hormone receptor beta)
- TLK1 (tousled like kinase 1)
- TMLHE (trimethyllysine hydroxylase, epsilon)
- TRIM10 (tripartite motif containing 10)
- TRIM36 (tripartite motif containing 36)
- TRMT9B (tRNA methyltransferase 9B (putative))
- USP22 (ubiquitin specific peptidase 22)
- YWHAH-AS1 (YWHAH antisense RNA 1)
- ZG16 (zymogen granule protein 16)

Decreased expression (98):
A4GALT ABCA7 ABL2 ACTA1 ADTRP ALOX15 APOBEC2 ATAT1 BCO1 BRAF CARTPT CD70 CEL CFHR4 CIDEC CMKLR2 COPG2IT1 CTSF CYP26A1 DAAM2 DGCR5 DRD1 ELP6 ENO3 EXOSC1
FBXO2 FGF22 FSHB FSTL1 GABRR2 GPR85 GSTT4 GUCY1B2 HCG4 HDAC5 HDAC7 HEY2 HOXD11 IFNA14 IGFBP6 IL2 ISL1 ITIH2 JCAD KDM8 KREMEN2 LGALS4 LMTK1 LOC390998 LONRF3
MADCAM1 MAL MAPK10 MMP3 MOGAT2 MRM1 MRPS18C MUL1 MXD3 NAG18 NNAT NTF3 OVOL1 OXCT2 PADI1 PAK6 PLEKHS1 POU3F2 PWAR5 RNF122 RPL10L RPL23AP32 S100A2 S100A7 S100A9
SAMSN1 SERPINA5 SETBP1 SLC7A2 SPTBN2 SSTR5 STON1 TAS2R10 TBC1D2 TEX14 TEX15 THAP9 TM4SF4 TMEM40 TNFRSF14 TRIM68 TRPM2 TUBA3C TUT1 VNN2 WFDC2 ZC2HC1C ZNF532

Set: spiradoline-4375
